Organism: Rattus norvegicus
Source: Enrichr library SysMyo Muscle Gene Sets
Set type: genes differentially expressed in disease samples or models against controls
Resource: http://sys-myo.rhcloud.com/

Up-regulated or higher (143):
- Acadl (acyl-CoA dehydrogenase, long chain)
- Acadm (acyl-CoA dehydrogenase medium chain)
- Acadvl (acyl-CoA dehydrogenase, very long chain)
- Acsl1 (acyl-CoA synthetase long-chain family member 1)
- Afdn (afadin, adherens junction formation factor)
- Aldh1a1 (aldehyde dehydrogenase 1 family, member A1)
- Alox15 (arachidonate 15-lipoxygenase)
- Aqp1 (aquaporin 1)
- Aqp4 (aquaporin 4)
- Atp1b1 (ATPase Na+/K+ transporting subunit beta 1)
- Atp5f1d (ATP synthase F1 subunit delta)
- Atp5pf (ATP synthase peripheral stalk subunit F6)
- B2m (beta-2 microglobulin)
- Bckdhb (branched chain keto acid dehydrogenase E1 subunit beta)
- Ca3 (carbonic anhydrase 3)
- Cacng1 (calcium voltage-gated channel auxiliary subunit gamma 1)
- Capn3 (calpain 3)
- Ccng1 (cyclin G1)
- Cd53 (Cd53 molecule)
- Cd74 (CD74 molecule)
- Cebpb (CCAAT/enhancer binding protein beta)
- Ces1d (carboxylesterase 1D)
- Cfb (complement factor B)
- Cfd (complement factor D)
- Chrne (cholinergic receptor nicotinic epsilon subunit)
- Cox5b (cytochrome c oxidase subunit 5B)
- COX7BATP1A2
- Cox8b (cytochrome c oxidase, subunit VIIIb)
- Cpa1 (carboxypeptidase A1)
- Cpt1b (carnitine palmitoyltransferase 1B)
- Cpt2 (carnitine palmitoyltransferase 2)
- Cs (citrate synthase)
- Cyb5a (cytochrome b5 type A)
- Cybb (cytochrome b-245 beta chain)
- Dhrs7c (dehydrogenase/reductase 7C)
- Dlat (dihydrolipoamide S-acetyltransferase)
- Dnaja4 (DnaJ heat shock protein family (Hsp40) member A4)
- Eci1 (enoyl-CoA delta isomerase 1)
- Eno3 (enolase 3)
- Etfdh (electron transfer flavoprotein dehydrogenase)
- F1M3S2
- Fabp3 (fatty acid binding protein 3)
- Fabp4 (fatty acid binding protein 4)
- Fbp2 (fructose-bisphosphatase 2)
- Fh (fumarate hydratase)
- Fmc1 (formation of mitochondrial complex V assembly factor 1)
- Fmod (fibromodulin)
- Fxyd1 (FXYD domain-containing ion transport regulator 1)
- Gadd45a (growth arrest and DNA-damage-inducible, alpha)
- Gda (guanine deaminase)
- Got1 (glutamic-oxaloacetic transaminase 1)
- Got2 (glutamic-oxaloacetic transaminase 2)
- Gpd2 (glycerol-3-phosphate dehydrogenase 2)
- Grb14 (growth factor receptor bound protein 14)
- Gyg1 (glycogenin 1)
- Hadhb (hydroxyacyl-CoA dehydrogenase trifunctional multienzyme complex subunit beta)
- Higd1a (HIG1 hypoxia inducible domain family, member 1A)
- Hsd11b1 (hydroxysteroid 11-beta dehydrogenase 1)
- Hspb6 (heat shock protein family B (small) member 6)
- Idh3g (isocitrate dehydrogenase (NAD(+)) 3 non-catalytic subunit gamma)
- Il15 (interleukin 15)
- Ivd (isovaleryl-CoA dehydrogenase)
- Jph2 (junctophilin 2)
- Klf9 (KLF transcription factor 9)
- Ldhb (lactate dehydrogenase B)
- LOC100365047
- Lpl (lipoprotein lipase)
- Lyz2 (lysozyme 2)
- Mapk12 (mitogen-activated protein kinase 12)
- Mdh1 (malate dehydrogenase 1)
- Mdh2 (malate dehydrogenase 2)
- Me1 (malic enzyme 1)
- Mfn2 (mitofusin 2)
- Mlf1 (myeloid leukemia factor 1)
- Mrpl24 (mitochondrial ribosomal protein L24)
- Mrpl38 (mitochondrial ribosomal protein L38)
- Mtch2 (mitochondrial carrier 2)
- Mybpc2 (myosin binding protein C2)
- Mybph (myosin binding protein H)
- Myh13 (myosin heavy chain 13)
- Myh2 (myosin heavy chain 2)
- Myh6 (myosin heavy chain 6)
- Myh7 (myosin heavy chain 7)
- Myl3 (myosin light chain 3)
- Myoc (myocilin)
- Ndrg2 (NDRG family member 2)
- Ndufa5 (NADH:ubiquinone oxidoreductase subunit A5)
- Ndufa8 (NADH:ubiquinone oxidoreductase subunit A8)
- Ndufa9 (NADH:ubiquinone oxidoreductase subunit A9)
- Ndufb11 (NADH:ubiquinone oxidoreductase subunit B11)
- NDUFB2ECH1
- Ndufb3 (NADH:ubiquinone oxidoreductase subunit B3)
- Ndufb5 (NADH:ubiquinone oxidoreductase subunit B5)
- Ndufs1 (NADH:ubiquinone oxidoreductase core subunit S1)
- Ndufs7 (NADH:ubiquinone oxidoreductase core subunit S7)
- Ndufs8 (NADH:ubiquinone oxidoreductase core subunit S8)
- Ndufv2 (NADH:ubiquinone oxidoreductase core subunit V2)
- Ndufv3 (NADH:ubiquinone oxidoreductase subunit V3)
- NDUV3
- Pdhb (pyruvate dehydrogenase E1 subunit beta)
- Pdk2 (pyruvate dehydrogenase kinase 2)
- Pdk4 (pyruvate dehydrogenase kinase 4)
- Pdp1 (pyruvate dehydrogenase phosphatase catalytic subunit 1)
- Pfkm (phosphofructokinase, muscle)
- Pgk1 (phosphoglycerate kinase 1)
- Pgm1 (phosphoglucomutase 1)
- Plaat3 (phospholipase A and acyltransferase 3)
- Ppp1r1a (protein phosphatase 1, regulatory (inhibitor) subunit 1A)
- Prkaa2 (protein kinase AMP-activated catalytic subunit alpha 2)
- Pvalb (parvalbumin)
- Pxmp2 (peroxisomal membrane protein 2)
- Pygm (glycogen phosphorylase, muscle associated)
- Tango2 (transport and golgi organization 2 homolog)
- Coa5 (cytochrome C oxidase assembly factor 5)
- RT1-Bb (RT1 class II, locus Bb)
- RT1-Da (RT1 class II, locus Da)
- RT1-Db1 (RT1 class II, locus Db1)
- RT1-S3 (RT1 class Ib, locus S3)
- Scd (stearoyl-CoA desaturase)
- Scn1b (sodium voltage-gated channel beta subunit 1)
- Sdha (succinate dehydrogenase complex flavoprotein subunit A)
- Serping1 (serpin family G member 1)
- Sgk1 (serum/glucocorticoid regulated kinase 1)
- Slc16a3 (solute carrier family 16 member 3)
- Slc25a11 (solute carrier family 25 member 11)
- Slc28a2 (solute carrier family 28 member 2)
- Slc2a4 (solute carrier family 2 member 4)
- Slc37a4 (solute carrier family 37 member 4)
- Smpx (small muscle protein, X-linked)
- Snrpn (small nuclear ribonucleoprotein polypeptide N)
- Sod2 (superoxide dismutase 2)
- Suclg1 (succinate-CoA ligase GDP/ADP-forming subunit alpha)
- Tfrc (transferrin receptor)
- Timm17a (translocase of inner mitochondrial membrane 17A)
- Tle5 (TLE family member 5, transcriptional modulator)
- Tuba4a (tubulin, alpha 4A)
- Ube2b (ubiquitin-conjugating enzyme E2B)
- Uqcrc2 (ubiquinol cytochrome c reductase core protein 2)
- Vamp5 (vesicle-associated membrane protein 5)
- Vdac1 (voltage-dependent anion channel 1)
- Vegfa (vascular endothelial growth factor A)
- Vegfb (vascular endothelial growth factor B)
- Wfdc1 (WAP four-disulfide core domain 1)

Gene list: MGS12 Rat extraocular age21d v birth PMID 15138310
Study: PMID:15138310
